Organism: Homo sapiens
Source: Harmonizome dataset Carcinogenome Chemical Perturbation Carcinogenicity Signatures
Set type: small molecule perturbation
Association: gene-small molecule perturbation associations by differential expression of gene following small molecule perturbation
Measurement: gene expression by L1000 assay

Increased expression (11):
- PPARG (peroxisome proliferator activated receptor gamma)
- EPHB2 (EPH receptor B2)
- SYNGAP1 (synaptic Ras GTPase activating protein 1)
- TLR4 (toll like receptor 4)
- AGR2 (anterior gradient 2, protein disulphide isomerase family member)
- MOK (MOK protein kinase)
- TIMM22 (translocase of inner mitochondrial membrane 22)
- TCFL5 (transcription factor like 5)
- BLMH (bleomycin hydrolase)
- CCNO (cyclin O)
- GPATCH8 (G-patch domain containing 8)

Decreased expression (21):
BPHL, G3BP1, PCNA, GADD45B, RNF167, DNAJA3, TSPAN4, ALDOC, XPO7, CORO1A, TM9SF2, FAIM, MYNN, SUPV3L1, CDS2, PDLIM2, C1QBP, ADRB2, TMEM230, EIF5, NT5DC2

Gene set: CRCGN015_MCF10A.WT.HP_24H:H05
DMBA 33.32 um perturbation at 24 h in MCF10A.WT.HP (Carcinogenome)
